Gene list: GSE255432 4 V 0 IMEGLIMIN MOUSE
Species: Mus musculus
Database: Enrichr library RummaGEO DrugPerturbations 2025
Study: GSE255432
Set type: genes differentially expressed after treatment with a drug or compound
Resource: https://rummageo.com/

Up-regulated or higher (1422):
Gadd45gip1 Babam1 Ankrd34a Clybl Nr2f6 Timm10 Kcnk4 Ddt Tomm40l Tars2 Ttc19 Uqcc3 Mrpl32 Lynx1 Gfm2 Foxo4 Apba3 Prpf4b Mtg1 Rdh13 Atg4d Tomm40 Tfb2m Zfand6 Msi2
Sucla2 Ptpru Supv3l1 Atp5f1b Mrpl15 Ciao3 Actr1b Egln1 Cox8a Cpn2 Ap1g2 Rnf167 Tacr1 Tgfbrap1 Rnf152 Dcaf11 Hnrnph3 D2hgdh Smim19 Atp6v0a2 Tsc2 Ndufs5 Mief2 Sdhaf1 Tmc4
Kcmf1 Mtx1 Nipsnap2 Ppp6r1 Rabggtb Prdx2 Strap Tmem38b H1f2 Nt5m Tysnd1 Adissp Pald1 Ndufaf7 Lingo4 Ca13 Slc6a8 Ccdc106 Rnf187 Lonp1 Coq8a Ptpn4 Taf6l Gpd2 Zfp445
Ecsit Btbd1 Ppp2r5a Grik5 H2az2 Txn2 Ccdc163 Gtf2h4 Gabpa Smim11 Samm50 Nop10 Ppp2r2d Yif1b Foxn3 Dpm1 Camta2 Auh Coq6 Ticam1 Chst11 Zfand1 Fastk Aifm1 Strip1
Eef2kmt Nit1 Esrra Ppp1r3c Arhgap26 Tmem201 Plin5 Pttg1 Gtf3c2 Tesk1 Spsb3 Spef1 Nsun4 Phf5a Hdgf Fahd1 Nap1l4 Ctdsp1 Baz1b Vdac2 Leng1 Dkc1 Cops7a Rassf6 Atp5mj
Atp5f1e Mrps17 Ddhd2 Crls1 Btf3l4 Dipk1b Cnpy2 Mab21l2 Pnpo Gnas Pde4a Mapk13 Ndufs1 Ganc Ctdnep1 Coa8 Ugp2 Ciao2a Slc7a6 Kcng4 Mterf4 Prickle3 Mpnd Rab3ip Hibadh
Catsper2 Rp9 Rabl6 Atp5pd Ube2ql1 Nrbp2 SLC35E2B Lamtor2 Pla2g7 Atp5pb Tuba8 Ubxn1 Hint1 Bola1 Ube2f Oaz1 Ampd2 Iars2 Mrpl33 Ntan1 Ybx2 Clic5 Chadl Col27a1 Mrpl18
Opa1 Vdac3 Gapdh Trappc2l Numa1 Ap1m1 Mtmr1 Rnf182 Thap4 Dnajc21 Cep63 Chd3 Ube2q2 Apoc1 Coa7 Pank4 Dlg1 Pts Phb2 Mrps12 Dot1l Mrps14 Aspa Sfxn1 Ogdh
Cluh Ndufa7 Hspe1 Tmem242 Chchd4 Mif Zfhx4 Mdh1 Mrpl30 Commd3 Chkb Mrps16 Nudt19 Rspo4 Snrnp27 Mvb12a Idh3b Endog Selenoo Bbof1 Uqcc6 Paxx Coq7 Coq9 Tada2b
Igbp1 Etfrf1 Fxr1 Mrgbp Pmpca Ccdc69 Mtch2 Acsm3 Klc4 Vegfa Ndufaf8 Mrpl9 Stom Aktip Pomgnt1 Hpdl IFI27L2 Hadha Acadm Abca2 Rab12 Ncbp2as2 Naxd Xrcc6 Exoc3
Cnbp Slc43a2 Nudt17 Eif3i Get3 Mlf2 Pcgf5 Galt Tcaim Psmd3 Ptdss2 Mrpl48 Txnrd2 Man2a2 Coq3 Alpl Coq4 Gid4 Maea Tspan18 Zfp276 Dus1l Dnajc15 Hadh Chchd7
Dusp28 Hspd1 Zfp629 Cbr4 Ndufab1 Ca8 Rps6kl1 Glo1 Pogk Ptcd1 Rsrp1 Rap1gap Qrsl1 Ebf2 Cdc34 Ccnl2 Ndufs3 Ube3b Aldh9a1 Ndufa8 Rnf212b Pdcd2 Mllt6 Kxd1 Mrpl11
Tomm22 Exd2 Atat1 Smim10l1 Zfp787 Oxnad1 Acad11 Stradb Ruvbl2 Pitpnc1 Parl Nt5c1a Grsf1 Carnmt1 Mapkapk2 Aldh5a1 Ccdc88b St3gal5 Noa1 Urgcp Tmco4 Ptp4a1 Stard7 Hsp90aa1 Lgals4
Cdh2 Pkm Hagh Mcrip2 Itpr2 Trmu Psmb3 Hoxa5 Mrpl22 Mtres1 Slain2 Kansl3 Pcca Ldhb Uqcrc1 Cbr1 Sdha Zfhx2 Higd1a Gsk3a Phyh Capns1 Lias Ndrg3 Add3
Tafazzin Skic8 Ndufaf2 Nadk2 Eci2 C1qbp Kcnn1 Hlf Sec31b Acot11 Mims1 Ntrk3 Nav2 Anp32a Ndufaf1 Gpbp1 Mrs2 Cerkl Acaa2 Kin Timm44 Cln3 Mrps33 Ppdpf Etfdh
Nrg4 Pias4 Pafah2 Uckl1 Pex7 Psmd8 Pmf1 Kazald1 Macrod1 Naxe Hars2 Churc1 Kctd2 Bbln Mppe1 Wdr4 Slmap Mus81 Sco2 Rnf5 Mrps24 Ndufb8 Parp6 Rex1bd Slc25a46
Csrp2 Abhd17c Pstk Lgr6 Otop1 Pdhx Ric8b Rnf44 Ppox Ndufb11 Afg3l2 Popdc2 Oxa1l Cpt2 Akt2 Pmpcb Emc10 Mrpl54 Fut8 Fam161b Dpf2 Hsdl2 Ubr2 Ptgds Tmem70
Psmb2 Mrpl19 Timm50 Coxfa4 Mcat Mtfr1 Fn3k Akr7a5 Letm1 Mtfp1 Mrpl2 Cenpv Mapk8ip3 Nars2 Prelid3b Rita1 L2hgdh Ndufs2 Naa80 Tomm5 Eif4e3 Nfia Mrpl35 Pptc7 Mrpl13
Mto1 Hsd17b10 Slc25a17 Uqcr11 Tial1 Tbca Cox4i1 Mgme1 Sh2b1 Hacl2 Dis3l Rmdn3 Sh3kbp1 Rab5if Mrps10 Rmdn1 Immp2l Pon1 Pfkp Ldhd Dld Plin3 Mrpl10 Chchd1 Slc11a2 Herpud1
Pnkd Flad1 Mterf2 Josd1 Grpel2 Pih1d1 Snx21 Dmac2l Pmm2 Ccdc51 Neurl4 Mul1 Inppl1 Timm17a Hmgcl Gabarapl2 Ppp1r3b Atpaf1 Hspa9 Fam162a Sephs2 Uqcrq Xk Dap3 Uck1
Plcd3 Uqcc1 Snrpd3 Abhd18 Bri3 Cers2 Gtpbp10 Rorc Cdk16 Ptcd3 Hsp90ab1 Btbd2 Kmt5c Mrpl3 Sap30l Zcchc2 Mettl22 Ltbp3 Pds5b Coq2 Galm Hexim1 Guf1 Ndufc2 Akap1
Ppm1m Khdrbs3 Ndufa10 Mapt Itpka Hdhd5 Rmnd1 Agl Eci1 Vars2 Adck1 Coq10a Slc25a11 Higd2a Ndufs7 Mrps27 Gss Prss36 Mapre3 Mboat7 Yars2 Sctr Abcb10 Dlat Tmem53
Mrpl1 Grpel1 Mrpl43 Tars3 Prap1 Metap1d Hdac3 Eif2a Acad8 Chchd10 Gpx4 Dus2 Ints10 Pccb Cox20 Fbxo3 Rps2 Fbh1 Ppme1 Mrpl4 Glrx2 Nudt21 Ndufb10 S100a1 Zbtb43
Rgs2 Map1lc3b Slc2a4 Acy3 Lmf1 Pdk1 Drap1 Prpf40b Mrps18a Mrpl16 Srsf11 Tmem147 Naa38 Aig1 Hibch Uqcrb Dcph1 S100b Ppp5c Mrpl45 Aph1a Rgs7 Stam Ndufc1 Pyurf
Pigo Pck1 Pank1 Stk11 Irak1 Pex6 Alkbh6 Ttc32 Sfxn5 Pgam1 Cdkn1c Ptges2 Fastkd1 Aldh4a1 Arl2 Ndufa3 Taco1 Cisd2 Alkbh7 Rnf7 Timm13 Bckdha Gtf2ird1 Sugp2 Tmem37
Ptar1 Gars1 Mfn1 Mdh2 Trabd Mmaa Gja1 Slc25a51 Phb1 Sem1 Cox7a2l Cox11 Cox14 Letmd1 Rars2 Acss1 Gcdh Mterf3 Npffr1 Ppara Nek4 Plbd1 Mrpl42 Prcc Pet100
Cad Nudt14 Gpat4 Ppp6r2 Cmc2 Coq5 Grhpr Exosc4 Srr Flcn Klc2 Pkn1 Mrpl44 Adrb1 Naprt Rtca Azin2 Sdhb Thoc6 Aars2 Cox5b Hmg20b Vwa8 Timm8b Slc22a5
Abcb8 Nudt6 Eef2 Apeh Idh3a Oxld1 Abcc8 Prkag2 Bri3bp Cox6b2 Mrpl39 Cdip1 Crat Ppif Dnaja3 Gcat Wars2 Uqcc2 Neil1 Pygl Cacna1a Slc25a42 Comtd1 Traf4 Sox6
Gpam Echdc3 Msantd3 LOC728743 Nmnat1 Mcur1 Mccc2 Atp1b3 Sugct Gpr137 Cib2 Mib2 Timm9 Cox7b Fermt1 Luc7l3 Psmc6 Slc25a34 Pex10 Romo1 Lin37 Dnajc28 Itpk1 Acads Mif4gd
Dmtn Qser1 Nfu1 Nfyc Mrpl12 Cyp27a1 Agrn Atp5mg Etfb Fxyd1 Gmpr Gngt2 Fastkd2 Mettl26 Stimate Il15ra Eif4h Acsf3 Pdk4 Echs1 Ddo Mcee Ankrd33b Mkln1 Mkks
Rab9 4833439L19Rik Urod Fuom Mrps30 Cyc1 Bmal2 Tkt Ucp3 Mfn2 Bola3 Cct5 Kyat1 Gck Etfa Mettl23 Rilp Tmem259 Adra1d Impa2 Kyat3 Slc25a48 Slc12a9 Mrm3 Acat1
Cmtm4 Hadhb Acsf2 Clpp Idh3g Tmem79 Ints13 Usp19 Rarb Sympk Cidea Rcc1l Top1mt Mrpl55 Uqcrc2 Sco1 Ppp1r14b Rbpms2 Tmem11 Dlk1 Cisd3 Dpyd Ypel3 Ubqln4 Mrpl50
C1qtnf12 Pnldc1 Hoxa4 Kifc2 Fgd4 Mecr Zfp692 Mmachc Hint2 Lypla1 Tmem94 Ndufa2 Foxred1 B3gat3 Nr0b1 Bap1 Fnip1 Arhgef9 Fktn Fbxw4 Plpbp Tmem82 Wdr73 Uqcr10 Msrb2
Nudt2 Tpd52l1 Ndufa6 Tusc2 Mrps34 Ddhd1 St6galnac6 Sirt3 Mtch1 Gucd1 Taldo1 Gbe1 Abcb7 Cox5a Zfp768 Fxn Brap Card19 Cars2 Ppp1r15b Ssbp1 Clstn3 Suox Mrpl37 Pgk1
Adtrp Ndufv2 Tmem106b Vegfb Spmip11 P2rx5 Rsad1 Hint3 Mrpl47 Khsrp Chchd2 Ikzf2 Ndufv1 Arpc5l Kctd1 Ube2b Cfap161 Eloc Slc29a1 Ndufs8 Perm1 Pycr3 Fut4 Rdm1 Sdhc
Diablo Cryz Ctsz Pctp Hdhd2 Mrps35 Mrps28 Fnta Myo5c Brd7 Uqcrfs1 Thrsp Banf1 Pomt1 Tmem150a Atp5f1d Ptgr2 Sar1b Eif2b4 Apoo Mrps2 Top3b Bcs1l Trpt1 Slc22a2 Mtif3
Mars1 Fundc2 Radil Tmem41a Gmnn Btbd6 Mrpl36 Pfn4 Mtx3 Anp32e Mtif2 Micos13 Itprid2 Sod1 Isca2 Ndufb4 Ank Ap5m1 Cxadr R3hdm1 Ifrd2 Bphl Ndufa1 Pdha1 Mief1
Ndufaf3 Agpat3 Nipsnap1 Tor2a Decr1 Ndufa11 Slc16a2 Csnk2a1 Ogt Eral1 Pgap2 Nudt8 Tarbp2 Myo5b Pdp2 Map1lc3a Ubiad1 Esrrb Ethe1 Ech1 Agpat1 Clpx Sack1g Cntnap1 Acyp2
Trmt2b Rfk Slc25a26 Gpx3 Cox10 Aldh16a1 Psmb7 Tbrg4 Dalrd3 Afg2b Ndufv3 Mrps15 Nectin2 Kifc3 Atp5mf Lrpprc Mmadhc Zfp691 Mamdc4 Smim26 Atp6v1f Ldha Poldip2 Emg1 Dnajb2
Npepl1 Rbfa Htra2 Coa5 Mrpl14 Pigq Polr2i Rhot2 Tbc1d32 Thoc7 Pan2 Rdh14 S1pr5 Ptges3 Wdr37 Mrps21 H6pd Lipt1 Aco2 Pla2g4b Fbxw5 Hemk1 Slc25a4 Ndufs4 Ahsa1 Ccnq
Ndufaf5 Polr2m Lurap1 Slc16a1 Dnpep Hsf1 Atxn2 Pim1 Amdhd2 Bckdhb Abcd4 Sgta Rundc3a Mrpl21 Micos10 Lsm4 Phospho1 Syndig1 Depdc5 Dpy30 Cmc1 Anapc13 Ilrun Mavs Zkscan5
Cds1 Tmem69 Ahcyl1 Gstk1 Fmo1 Slirp Uchl3 Ca14 Tbc1d20 Tatdn3 Uqcrh Bltp2 Cecr2 Ppa1 Pex11a Ppp3cb Fbxo44 Inca1 Cyb5d2 Tmem250 Fabp3 Wipi2 Chd2 Mrpl58 Slc4a4
Ptcd2 Dnajc11 Cox7a1 Rad9b Atp5f1c Rasl12 Ciapin1 Mrpl38 Bckdk Mix23 Mrpl41 Slc25a20 Bicd2 Hsbp1l1 Chchd3 Sf3b2 Gde1 Mtx2 Immt Grk3 Emc6 Mreg Adig Nit2 Ppcs
Pop5 Stau2 Acacb Naca Mrps9 Atp5po Ccdc62 Ndufb2 Prdx3 Rwdd4a Acadl Dnajc7 Mpped2 Smim12 Slc19a1 Ptms Tmem223 Uros Mlxipl Cdo1 Proca1 Mtmr14 Gatd3a Mrpl51 Pabpc4
Ndufa5 Isca1 Dctpp1 Hdhd3 Ndufa12 Tmem276 Mrps26 Sema4b Parp1 Hk1 Kctd15 Gigyf1 Pcyt2 Cryzl1 Mpc1 Ppp6c Psmd4 Slc30a9 Tle5 Timm21 Tmem186 Mrpl53 Pdhb Fam228b Ccs
Tmem74b Fars2 Dhrs11 Wrap53 Nsun5 Cfap410 Bsg Ndufb7 Ak3 Actr8 Cntfr Naa20 Syngr1 Acot13 Ring1 Timm29 Wbp1 Mrps7 Psmg1 Smdt1 Qdpr Kcnj11 Amacr Naa10 Ngrn
Mrps31 Spg7 Dtnbp1 Ccl27a Tfam Parm1 Retsat Gys1 Sars2 Plcb3 Cacfd1 Sdr39u1 Pnpla2 Twnk Ccr10 Hyal1 Gfra4 Eif5 Josd2 Clpb Polb Gfm1 Cisd1 Pld6 Cycs
Rxrb Acadvl Abhd11 Prdx5 Lyrm9 Slc12a2 Fdx1 Rhou Mrpl34 Atf5 Mcts2 Atp5mk Psmb5 Hbs1l Ak1 Pdk2 Lars2 Apool Pkd2l2 Pebp1 Trim2 Cox6a1 Ccdc90b Iba57 RNASET2
Sh2b2 Timmdc1 Mtg2 Zc3h14 Ndufa13 Smim20 H1f0 Mrpl24 Gtpbp3 Nicn1 Ndufb6 Rtn4ip1 Slc6a19 Suds3 Ankrd9 Dohh Ucp1 Guk1 Tmem143 Lyrm7 Igsf21 Kdg4 Pgp Atp5f1a Acyp1
Mlycd Timm8a1 Ndufaf4 Cabcoco1 Cdk5 Fdxr Tecpr1 Kcnk3 Dennd11 Slc25a33 Tsfm Atpaf2 Cox7a2 Immp1l Ppp1r37 Gmps Pgap4 Pgm1 Dmac2 Arhgef19 Dhrs7 Tmem126a Cpped1 Ndufa9 Dmac1
Pnpt1 Rhpn2 Mrps18b Mrps23 Rhbdd3 Phpt1 Aspg Nfs1 Pex39 Nrtn Kat8 Snx24 Dlst Mrps11 Ttc38 Spata17 Rps27a Arfrp1 Ogfod2 Usf2 Mipep Dgkq Edf1 Smyd4 Pmm1
Aldoa Pdss2 SERHL2 Pgls Malsu1 Mrps5 Txlng Fmc1 Polrmt Cpt1b Ndufb3 Atp5me U2af1l4 Mpc2 Oplah Swi5 Acad10 Pfdn6 Hsd17b8 Ube2m Ghitm Aurkaip1 Mpzl2 Tob2 Mrpl28
Kcp Mamld1 Fkbp3 Glrx Cox6c Cyth1 Rrm1 Acox3 Cox7c Gatb Slc25a35 Iscu Mff Prdm9 Suclg2 Proser2 Ung Me3 Chrnb2 Ndufb9 Abhd6 Eif3l Trmt10c Idh2 Dpp8
Dnlz Rasef Fkbp4 Cox6b1 Map2k2 Orai3 Prkaca Vrk3 Ndufb5 Ppa2 Hpcal4 Pfkl Cs Hccs Vdac1 Slc25a23 Nudt13 Sdhd Skp1 Lix1 Rad23a Afg1l Stoml2 Tomm7 Ttc22
Tufm Fam131c Cnmd Sirt5 Ubac1 Ninl Cyp2u1 Ufc1 Sirt2 Marchf5 Med1 Cox17 Sod2 Ctbp1 Hddc3 Msra Eif4b Tectb Mgrn1 Coasy Pm20d1 Shmt1 Slc25a22 Gcsh P2rx6
Cops6 Slc25a39 Polr2e Nampt Cebpzos Mrpl46 Lrrc15 Abi3 Gpbp1l1 Decr2 Abcd3 Ndufaf6 Dbt Abhd4 Dele1 Zfp142 Hcn2 Maf1 Rbck1 Commd6 Slc36a2 Pex5l Hspbp1 Rgl3 Mrps18c
Fem1a L3hypdh Suclg1 Retreg2 Dnaja4 Elovl6 Cops9 Tmem65 Sgpl1 Vipas39 Ndufs6 Ipo8 Slc25a19 Shtn1 fh Ndufb1 S100a13 Ptgr3 Fth1

Down-regulated or lower (1120):
Cd63, Gusb, C1qtnf7, Golm1, Slc40a1, Pde7a, Nek6, Reps2, Prkcd, Eri1, Akr1a1, Tdrd7, Pkp1, Lrpap1, Slc39a7, Plaat3, Actn1, Shisa5, Prxl2b, Cacng7, Nedd8, Gpr27, Rab3gap2, Qpctl, Fzd4,
Hprt1, Cc2d2b, Ptpra, Chpf, Slc18a1, Tank, Mapre1, Glb1, Cks1b, Rab4b, Napepld, Map7, Actr1a, Dpt, Tapbp, Ctsk, H2ac19, Eepd1, Cers4, Gng2, Casp8, Grb10, Foxp4, Mlkl, Hfe,
Dek, Mid2, Ccdc82, Cd164, Depdc1a, Cers5, Myl4, Igfbp5, Fgf10, Nrip1, Ccdc9b, Sntb1, Os9, Septin2, Ube2z, Mfsd1, Ptchd4, Morc4, Arap2, Trmt6, Fuca1, Fabp5, Qsox1, Cdr2, Tpcn2,
Rasgrf2, Ephb2, Dusp9, Rab3d, Src, Copz2, Mink1, Spata3, Serpinf1, Pros1, Man1b1, Esm1, Cltc, Heph, Zc3h7a, Ccdc80, Ubap2, Lep, Adamts7, Lig1, Gab2, Kif11, Phactr1, Utrn, Lasp1,
Faap24, Plxna3, Zdhhc9, Surf4, Nt5c, Map4, Tmem120b, B3galt2, Cpt1a, Sec22b, Jpt2, Cep70, Wnt8b, Desi1, Bgn, Peds1, Col4a2, Prr5, Tmem132a, Grk6, Rps6ka3, Itga7, Hdac9, Rcn2, Sec23a,
Map7d1, Slc7a8, Degs1, Fkbp10, Xtbd1, Cdkn2b, Adpgk, Lrmda, Entpd2, Mfge8, Fam174b, Dnajb13, Mki67, Cavin2, Mdfic, Galnt1, Gls, Ppic, Ctdspl, Nln, Ece1, Gcc2, Capza2, Htra3, Dnajc1,
Mapk6, Pltp, Hoxc9, Hexb, Ilk, Dmwd, Zeb2, Mad1l1, Pkp2, Armcx5, Slc1a4, E2f1, Lrrk2, Slc36a4, Dab2, Mgst3, Prrg3, Cracr2a, Atp2b4, Tlr3, Lgals3bp, Lrp11, Nedd9, Csrp1, Osbpl8,
Fkbp8, Lcp2, E2f3, Colec12, Grina, Dstn, Psen2, Hcls1, Pcdh7, Unc119, Camk1, Ndfip1, Stmp1, Msrb3, Ssr3, Gamt, Acvr1b, Fbxl5, Kntc1, Impact, Yipf5, Cntln, Pmfbp1, Trabd2b, Htatip2,
Zdhhc13, Rad50, Ret, Fam219a, Gnb5, Adipoq, Slc5a7, Apol6, Sec16a, Bche, Crlf2, Aen, Pfkfb4, Necap2, Jpt1, Gsdme, Tmem167, Rpap3, Ly6e, Smim36, Izumo4, Ddr1, Ltv1, Ttc13, Sec63,
Cxcr4, Cmbl, Tmeff2, Tmem216, Dcbld2, Dlgap2, Caml, Optc, Anxa6, Coro1a, Tbrg1, Lpgat1, Itgax, Srpk2, Usp5, Klf14, Klhl13, Prdx4, Prr16, Itm2c, Cpne2, Ehd4, Mgat5, Sulf2, Serping1,
Pank3, Cd1d1, Igsf8, Cfl1, Mest, Yipf3, Cfap36, Ahnak, Cdc42ep1, Arhgdia, Ypel2, Cnnm2, Prr32, Arhgap1, Cdc16, Slc1a5, Sack1a, Ripk2, Ramp2, Cidec, Maged2, Lta4h, Tmsb4x, Fbxl4, Rbms3,
Sh3tc1, Eda2r, Ptpre, Mfap3l, Cd9, Itpripl2, Hdac1, Man1a, Rab32, Ostm1, Ehd2, Rassf8, Specc1, Elmo2, Dlc1, Lyn, Sgce, Klhl29, Rhoc, Rnf4, Clstn2, Cc2d1a, Tpr, Camk2d, Slc13a4,
Tmem98, Otulinl, Nudt4, Tubb4a, Col16a1, Kif18b, Cmtm6, Fndc3b, Tuba1a, Hydin, Opn3, Ubxn8, Pdgfc, Rhobtb1, Lhfpl2, Dync1i2, Alg5, Glb1l2, Rhbdl3, Fbxo27, Ctps2, Galns, Rasgef1b, Rmc1, Grid1,
Smoc1, Tspan5, Olfml1, Tmem87b, Palld, Lmbr1, Xpo6, Sdc2, Atp2a3, Cd52, Nedd4, Dst, Mras, Kif3b, Hspa12a, Lpl, Pfn1, Rhbdf1, Gmfb, Elovl1, Pld1, Plin4, Nnmt, Morf4l2, Pkmyt1,
Arf1, Cnksr3, Racgap1, Elmo3, Atxn10, Rasa3, Itgb5, Mmp28, Exoc1, Aida, Castor1, Fat1, Copb2, Tulp4, Golga3, Myef2, Sigmar1, Lpar3, Syde1, Fkbp9, Ccnd2, Cip2a, Ggt5, Synpo2, Snap29,
Lacc1, Vapa, Igfals, Smc2, Cr1l, Papss2, Cyp19a1, Tram2, Tmsb10, Fkbp14, Adam10, Fbxl20, Hvcn1, Far1, Anln, Hgf, Cttn, Cela1, Rab31, Dctn1, Smc4, Lgals1, Hs2st1, Itgb1, Ucp2,
Nid1, Olfm2, Adgre5, Naaa, Nav1, Col18a1, Adcy5, Fmr1, Metrn, Cygb, Pycr1, Chst1, Reep5, Erp29, Orm1, Matn2, Pelp1, Snx11, Hmgn2, Rras, Phf8, Inhbb, Abi1, Dram1, Ykt6,
Tmem62, Myo1d, Mpp1, Ezr, Runx2, Ikbip, Pip4k2a, Dnajc6, Rad51ap1, S100a16, Pik3cb, Copg2, Ltc4s, Me2, Slc22a4, Gorasp2, Cpd, Bicdl1, Snd1, Tnks, Cyld, Evc2, Pigt, Sdk1, Triqk,
B4gat1, Rrp1, Ttyh3, Ckap2, Tspan6, Hoxc10, Wipf1, Crtac1, Arhgap29, Npdc1, Peak1, Gpt, Naglu, Dnmt1, Prrc2b, Il6st, Mfng, Ube2j1, Top2a, S100a11, Ino80c, Kif13b, Slc8a1, Vac14, Dse,
Nptn, Parva, Nap1l1, Ptgfrn, Tril, Mogat2, Ggh, Ano6, Anapc2, Fbln5, Chst12, Prelid1, Spata6, Trip4, Tm4sf5, Atrn, Ppip5k2, Cpa2, Man1c1, Duoxa1, Thbs2, Snx4, Slc66a3, Tubb4b, Zc2hc1a,
Kpnb1, Cyb561d2, Sae1, Clta, Arhgef10, Trappc6b, Pofut1, Nucb1, Ufm1, Atp6v0a1, Vsir, Anxa2, Cd302, Eid1, Cdk14, Tsr1, Rnf11, Rnasel, Klhl5, Sack1d, Arpc1b, Cmip, Slc35g1, Tshr, Fbxo28,
Me1, Mc2r, Creb3, Cd47, Ercc3, Cachd1, Mycbp2, Tmem43, Rgs19, Cercam, Zmpste24, Anxa1, Glra1, Atp8b2, KIAA0408, Tor1b, Map1a, Psen1, Leprotl1, Gba1, Paqr9, Epb41l1, Ckap4, Slc16a12, Cltb,
Suco, Cdc27, Epb41l2, Pigs, Slc38a10, Flna, Tmed9, Tcerg1l, Pkd1, Uxs1, Ammecr1, Pls3, Fbln2, Rab8b, Fzd5, Tmem109, Grhl3, Nos1ap, Hlcs, Zfp423, Spg21, Cenpt, Nectin3, Vegfd, Coro2a,
Olfml3, Ano10, Tram1, Grn, Gpr180, B3glct, Tmem120a, Lrrk1, Man1a2, Nin, Chmp1a, Pomt2, Kcnc2, Nkd1, Rad23b, Hmgb2, Tcf19, Slco3a1, Kcnab2, Fry, Edem1, Mvp, Ssr1, Aldh18a1, Cenpc1,
Man2b2, Blmh, Cd151, Gsdmd, Arhgdib, Ctps1, Ipo4, Alg2, Slc4a7, Col6a3, Tenm4, Slc7a7, Bmp3, Dock10, Ptbp1, Adamts12, Ranbp17, Nup93, Sod3, Ltbp1, Eloa, Abhd12, Cap1, Rcn1, Rtn4rl1,
Stim2, Dmxl2, Anxa7, Sfr1, Gins4, Calm3, Ctsl, Rgl1, Adamts2, Ephb6, Galnt10, Serpine2, Wipi1, Bak1, Tmem214, H1f4, Ghrl, Creb3l2, Zfand3, Nlrc5, Folh1, Slc25a10, Sqle, Tns3, Cyp20a1,
Kpna4, Gosr2, Dnmt3l, Gpx7, S100a6, Rrbp1, Sec23b, Ntm, Loxl1, Mgll, Cav1, Ppp3r1, Clmp, Spc25, Mospd2, Mastl, Sucnr1, Mxra8, Baiap2, Wls, Smim14, Thsd7a, Ttyh2, Ccdc122, Cast,
Pde2a, Large1, Hspg2, Man2b1, Txndc16, Sh3bgrl3, Atl3, Iqgap1, Ncstn, Cyb5a, Chst7, Tln1, Dbn1, Col15a1, Itgb1bp1, Pigk, Sel1l, Sh3pxd2b, Tbc1d2b, Fam149a, Tmem165, Gpat3, Rhod, Srd5a3, Laptm4b,
Map9, Actr2, Syp, Prps1, Tmem229b, Pld3, Map6, Npr3, Cdca7l, Rasa2, Lpar4, Calm1, Esyt1, Manbal, Rnf145, Atp6v0d1, Chsy1, Mrps6, Nans, Col4a1, Zhx1, Aoc3, Gnai1, Cmtm3, Dock11,
Slc30a7, Sharpin, Raver2, P3h1, Itga6, Mpp7, Cers6, Ddr2, Clmn, Anapc4, Snx7, Ffar2, Fgf13, Septin8, Hebp1, Col5a2, Oxtr, Gnai2, C1qtnf6, Apln, Ca5b, Tifab, Entpd1, Lama4, Isoc1,
Rtn3, Plcb1, Trim35, Itih5, Hoxc8, Mob3b, Parp9, Prps2, Kctd17, Paqr4, Tmbim1, Slc6a13, Prcp, Rap1b, Lamc1, Ctso, Mtmr6, Cyb5r3, Hacd2, Leprot, Fstl1, Minpp1, Cd34, Rpn2, Fmn1,
Colgalt1, Slc61a1, Haus7, Gstz1, Ppp1r9b, Stx16, Fbxo4, Maged1, Smo, Slc7a10, Abcd2, Srgap1, Txndc15, Ccnd3, Kcnh2, Rassf5, Stc2, Sdf4, Mylk, Ypel5, Selenon, Stt3b, Sfrp5, Ubqln2, Sar1a,
Flot1, Ckap2l, Rsu1, Cyb5b, Col5a3, Pon2, Dera, Uso1, Lrrc59, Adam15, Smim1, Arrb1, Cdk5rap3, Gnaq, Rgs7bp, Fscn1, Ehbp1, Plpp2, Cep41, Dok1, Atrnl1, Tanc1, Extl3, Ppfia3, Grb2,
Ankrd29, Mcm6, Hspa13, Setd7, Htra1, Psat1, Plagl1, Eif4g3, Slc2a13, Srpx2, Arpc2, Stambpl1, Mvk, Sgsh, Cyth4, Atp1a4, Art3, Zbtb14, Rab3il1, Stx2, Vkorc1l1, Topaz1, Fads3, Ina, Kcnj14,
Rac1, Cd36, Mcam, Plekhh2, Ncaph, Bmp1, Poglut3, Elmod2, Lrrc8b, Sec61a1, Bcl2, Usp35, Mcm5, Cd55, Twf1, Tbcd, Slc12a4, Zwint, Mdp1, Cd109, Sparc, Plod3, Mia3, Kit, Slit3,
Tln2, Hip1, St3gal2, Gnb4, Stxbp3, Kirrel1, Mical1, Wwtr1, Nucb2, Fap, Ccnb1, Pea15a, Alcam, Ube2c, Atp9a, Atp5if1, Sncg, Macir, Prelp, Tcaf1, Mapk3, Zmat3, Nek2, Kif21b, Stam2,
Atp10a, Lgals3, Cab39l, Adap2, Itm2b, Plbd2, Sesn3, Fam114a1, Cdk1, Ptgs1, Gsn, Angpt2, Ptprs, Scfd1, Bub3, Sh3gl1, Sil1, Gda, Vwf, Paqr7, Chpf2, Ccdc102a, Larp1, Dnajc10, Ascc2,
Morf4l1, Meis3, Prnp, Pid1, Dmpk, Vgll3, Srp9, Azin2, Mms22l, Lpxn, Tm9sf3, Tuba1b, Agfg2, Nol6, Nucleolin, Abhd2, Arfgap3, Enpp6, Igfbp4, Pxdn, Gltp, Mmp14, Gdap2, Tspan17, Slc4a2,
Olfm1, Wbp1l, Emilin1, Capn5, Nid2, Galnt4, Septin7, Prr13, Mmd, Trp53inp2, Retn, Bcl2l10, Ptdss1, Enpp5, Dync1li2, Tmem59, Parp3, Cavin1, Mcph1, B2m, Arpc5, Sc5d, Xxylt1, Rap1gap2, Kpna2,
Atp8b1, Prrc1, Incenp, Xrcc2, Tmed3, Dpysl3, Emp1, Bcar3, Tmem179, Clrn1, Rnd2, Lfng, Atp6ap1, Fmnl2, Mov10, Crtap, Scamp5, Sri, Mrc2, Odr4, Tmem181a, Gm2a, Slc48a1, Pik3ap1, Tmem182,
Ehd3, B4galt2, Gpt2, Arhgap20, Plvap, Sptbn1, Dtl, Eps15, Cdsn, Mocs1, Coro1c, Cndp2, Tm9sf2, Adamts5, Nedd1, Fkbp1a, Naga, Ywhaq, Vps53, Cald1, Mcrip1, Ctbs, Fgfrl1, Col6a2, Gprc5b,
Smap2, Map1s, Daglb, Txndc5, Slc34a2, Arpc4, Sec24d, Col5a1, Ywhab, Tmem45a, Ubtd1, Rp2, Plekha7, Gask1b, Ermp1, Cystm1, Tceal8, Troap, Cldn10, Erlec1, Plp2, Rars1, Calm2, Acta2, Rbm3,
Ddb1, Islr, Snn, Prc1, Eef2k, Chrd, Mpdz, Unc5a, Rbl1, Abca1, Copg1, Hapln3, Arf3, Cfb, Arhgap23, Dgki, Sema3c, Cyrib, H3c13, Pphln1, Mr1, Mtarc2, Gpc4, Apcdd1, Fam91a1,
Ddx1, Gnptab, Hmgn3, Cavin3, Cyba, Dap, Lxn, Chml, Rbm28, App, Tmed10, Mpv17l, Lox, Cdkl2, Lmo4, Pafah1b2, Plekha2, Plpp3, Zfp385a, Npl, Ctnnal1, Dda1, B3galnt1, Chmp5, Usp46,
Cav2, Syap1, Syt12, A4galt, Phgdh, Tjp2, Cpxm1, Ca3, Mapre2, Sfxn2, Elp3, Scn7a, Boc, Lbp, Slc35b4, P4hb, Phldb1, Sumf1, Akirin1, Casp7
